Organism: Homo sapiens
Source: Enrichr library RNAseq Automatic GEO Signatures Human
Set type: genes differentially expressed between conditions of a GEO RNA-seq study

Up-regulated or higher (250):
ACSL3 ADAR ADGRL4 AKR1B1 B2M B4GALT1 BACC1 BDKRB1 BMAL2 BMPER BTN3A1 BTN3A2 BTN3A3 C1QTNF1 C1S CADM1 CCL19 CCL2 CCL5 CCL7 CD74 CD82 CDH2 CEMIP2 CFB
CFH CGNL1 CHI3L2 CLDN1 CLSTN3 COL11A2 CPED1 CREB3 CRISPLD2 CSF1 CTSS CXCL1 CXCL10 CXCL11 CXCL5 CXCL6 CYB5A CYP27A1 DAZL DDR2 DDX60 DDX60L DHCR7 DNAJB9 DNAJC3
DPY19L1 DPYSL3 DRAM1 DTX3L EBI3 EIF2AK2 ELOVL2 EPSTI1 ERAP1 ERAP2 ETV7 EXOC6 FADS1 FADS2 FDCSP FDPS FGF2 FILIP1L FKBP11 FLT1 FNDC3B FTH1 GBP1 GBP2 GBP4
GCLM GFPT2 GFRA1 GLIPR1 GNA15 GPRC5B GRIA3 HAPLN3 HDGF HECW2 HELZ2 HERC6 HLA-A HLA-B HLA-C HLA-E HSD11B1 HSPA13 HYOU1 IBSP ICAM1 IFI30 IFI35 IFI44 IFI44L
IFI6 IFIH1 IFIT1 IFIT2 IFIT3 IFITM1 IFNAR1 IKBKE IL15RA IL32 IL34 IL4I1 IL7R INHBA INSIG1 IRAK3 IRF1 IRF7 IRF9 ISG15 ISG20 ITGA1 ITGA8 ITGAV ITPR2
JAK3 KLHL5 LAMC2 LAP3 LCTL LMO4 LRRC17 LSS MANF MASTL MCC MID1 MMP1 MMP8 MMP9 MPZL1 MSC MT2A MX1 MX2 NAMPT NCALD NCOA7 NEDD1 NFE2L1
NFE2L3 NFKB1 NFKB2 NFKBIA NFKBIE NNMT NRP2 NTN1 NUAK1 OAS3 P3H2 P4HA1 P4HA3 PARP10 PARP14 PARP9 PDCD1LG2 PDIA4 PGD PLA2G4C PLOD2 PLSCR1 PML PSMB10 PSMB9
PSME1 PSME2 PTGES RAI14 RARRES1 RIGI RNF150 RNF213 ROBO1 RP11-382A20.3 SAA1 SAMD9L SAMHD1 SCD SELENOM SEMA3C SERPINE1 SIRPA SLC11A2 SLC15A3 SLC2A6 SLC39A14 SLC39A8 SLC43A3 SLC7A11
SLC7A2 SLC7A7 SLC9A9 SLCO2A1 SMOC1 SOD2 SP100 SPATA13 SPPL2A SQSTM1 SRGN STAT1 STAT2 STING1 SYNPO2 TAP1 TAP2 TAPBP TEK TFPI2 TLE4 TM4SF1 TMEM132A TMEM165 TMEM205
TNC TNFAIP2 TNFAIP6 TNFRSF9 TNFSF10 TNFSF15 TNFSF18 TNIP1 TNIP3 TPST1 TRIM16 TRIM22 TRIM25 TRPA1 TWSG1 TYMP UBD UBE2L6 UGCG USP18 UXS1 VCAM1 WTAP XAF1 ZC3H12A

Down-regulated or lower (250):
ABCA8 ABLIM1 AC013461.1 ADCY7 ADGRA2 ADISSP ADRA1D AHCY AHNAK AHNAK2 AIG1 AK1 AK5 AL513122.2 ANK3 ANKH ANKRD33B ANPEP ANXA11 AP1S2 APCDD1L ARB2A ARHGAP23 ARRB1 ASPN
ASS1 ATP2B4 AXL B4GALNT4 BAALC BAIAP2 BBLN BCAM BCAT1 BMERB1 BTBD2 CAPG CAPN2 CAPNS1 CARD10 CAST CCN3 CD151 CD248 CD9 CDC42EP3 CDH18 CDH4 CELF2 CEP250
CHML CLEC11A CLU CMBL CNIH3 CNKSR3 COL21A1 COLEC12 CPNE7 CPZ CRABP2 CRAT CRYBG1 CSPG4 CTNNAL1 CUBN CXCL12 CYBRD1 DCC DES DNASE1L1 DNM1 DOCK11 DOCK5 DOK5
DPYSL2 DSEL EEF2K EEIG1 EFEMP1 EHBP1 EIF4B ELFN1 EML1 ENPP2 EPHB6 EPS8 ESYT1 F2R F2RL2 FARP1 FGFRL1 FHL1 FHOD1 FKBP9 FLOT1 FNDC4 GALNT12 GAS7 GLT8D2
GLUD1 GPC6 GPNMB GSN GSTM2 HDAC5 HERC4 HSD3B7 HSDL2 HTRA1 ID2 IGFBP3 IGFBP5 IGFBP6 IMPDH1 IMPDH2 ITGA10 ITGA3 ITGA6 ITGB5 KANK2 KAZALD1 KIF26B KLF4 KRT18
KRT19 KRT8 LAMA2 LGALS3 LMNA LOXL4 LRP11 LRRC75A LRRN4CL LTA4H LTBP1 MALL MAPKAPK3 MEST MET MFAP4 MGAT5 MIMS2 MLPH MME MMP11 MMP16 MMP24OS MXRA5 NCAM2
NDST1 NIBAN1 NIBAN2 NIPAL3 NME4 NPM1 NPR3 NRN1 NSMF NYNRIN OSR1 PABPC4 PAM PAMR1 PCBP4 PCDH18 PCDH9 PCDHGC3 PCOLCE PDGFD PEAR1 PERP PFN2 PIP4K2A PITX1
PLAC9 PLAT PLCB1 PLCD3 PLCH2 PLEC PLEKHG4 PLP2 PODN PPARG PPP2R5A PREX1 PRKAR1B PRSS23 PTPRS PTPRU PUS7L PYGB PYGL RAB11FIP4 RAB7B RAC3 RAP2B RARG RPL5
RPLP0P2 RPS6 RTL8C RXRA S100A10 S100A13 S100A4 S100A6 SAV1 SCARA3 SCN9A SCRG1 SDC1 SDC3 SELENOW SEPTIN5 SEPTIN9 SFXN3 SGMS2 SH3BGRL3 SLC14A1 SMAGP SNED1 SNTA1 SNX21
SPATA20 SPON2 STEAP3 SULF2 SUMF1 SYNE3 SYT7 TCEA3 TENM2 TENM4 TGFBI TIMP2 TMEM130 TMOD2 TNFRSF19 TRBC2 TRHDE TRNP1 TWIST2 VAT1 VAT1L VIM ZCCHC24 ZFP36L2 ZNF185

Gene set: Skeletal Controlling Body Humans GSE126101 2
Study: GSE126101
